Lafutidine
Homo sapiens, Enrichr library LINCS L1000 Chem Pert Consensus Sigs

Set type: genes differentially expressed after treatment with a drug or compound
Resource: https://maayanlab.cloud/sigcom-lincs/#/Download

Up-regulated or higher (245):
SLC33A1, YAP1, CXCL14, FUT1, FKBP4, SPRY4, POSTN, MEOX2, PRAME, REG1B, RGS5, LAMB1, KCNS3, HIRA, FGF13, REG1A, LXN, TNNT1, RBM34, LY6E, RGS19, STK17A, NNMT, EDN3, GOLGA8A,
PPT2, PLEKHM1, TFF3, MAGEA3, DDX47, AHNAK2, CDC45, UCP2, SLC4A2, KRT81, FEN1, USP48, MAN1A2, TGFBI, ORC1, CANT1, SLCO3A1, EPHA3, ADRM1, ISYNA1, DMXL2, EGFL7, CLPX, FGA, POLR3K,
NFE2, FIS1, HOXB7, ADH5, PLAT, PRKAR2B, FGB, MAGEA1, SLC6A15, FBLN5, CENPU, USP6NL, NXN, TLR4, OXA1L, EXT1, ADRA2A, SPEN, PRKCZ, OSBPL10, CCL19, TLN1, TMEM204, NME4, CD36,
LEF1, HMG20B, RGS4, ALDH1A1, DEGS1, MANSC1, HOXC6, GHR, HEY1, FGL2, RTN2, C2CD5, SNRNP25, DDX42, PROCR, IPO13, SYNM, SPON2, LTBP4, FGG, NME3, NCAPD3, ECT2, LMO2, RTN1,
COG2, NAA16, DAXX, SDF2L1, AGRN, INTS13, FANCI, GTSE1, VAMP1, MSLN, TNFRSF25, CPB1, GDF15, NOTCH2, MSRB1, CMAS, NPY1R, REC8, TFAP2C, PRKCQ, FBXL14, CLIC5, BMP7, PTEN, HCFC1R1,
GREM1, PPL, PLXNC1, HOXB2, NVL, COL3A1, DDX11, THBS2, RFX5, LPAR2, CDKN2C, CCNB2, ITIH5, TST, NR2F2, MBOAT7, SFRP1, C4BPA, KIAA0930, DLD, MAGEA6, ETFA, NAT1, COL9A3, PTS,
RAB11A, ZWINT, DNMT1, STUB1, TYMS, POLE2, EEF1A2, SCGB1D2, ASPN, MAP7D1, CILP, DGKA, FRZB, FGD6, LAMA5, ARG2, ESR1, PWP1, EVI5, CD58, SLC26A2, REXO2, MELK, CLNS1A, TIMM9,
SLC12A2, GUCY1A1, SECTM1, ZNF652, RGS10, CXCL12, SCGB2A1, MTA1, TRAPPC3, RAD51AP1, TIMP3, APOD, MAF, CREBBP, TCN1, SOD3, ZNF586, ARHGEF40, DAAM1, PUF60, PDGFRL, RHBDF1, CREB1, POLR3B, MOXD1,
THAP11, MYH10, TACC2, CTTN, SALL2, KCNJ8, DNM1, FBN2, BLVRA, MRPL46, S100A4, SLC20A1, NSG1, TPPP3, CFH, CEMIP, MFAP5, MERTK, CPVL, SLC29A1, TXNDC9, NELL2, FMOD, ST3GAL5, MTCL1,
PFDN4, LSM5, PITX1, NDN, CCDC86, HTRA1, SACM1L, PCLAF, CCL21, NTS, PIK3C2B, DNM1L, CIAO3, SLN, LRIG1, MAGEA12, IL1R2, RRM2, CCR2, NOP2

Down-regulated or lower (245):
ATF7IP, OLR1, CCND1, AKT3, SNAP25, IVNS1ABP, CITED2, MAPT, SPP1, JUNB, PLP1, AQP4, EIF5A, NPY, KRT14, PFKL, AKR1B10, ICAM3, VAMP8, OLFM4, RGS20, RCAN1, MICAL2, IKZF1, ZNF177,
CYBA, ACOT9, MAP3K5, DNAJC6, CYCS, IARS2, CCN2, SKAP2, KYNU, SDC4, LY75, FBP1, CRYBG1, TTC3, GJA1, MAGEH1, MMP7, ALCAM, BAALC, FMO2, PBX3, PCYOX1, KCNJ16, SPIN1, ADIRF,
RBM3, WWOX, NDRG1, ERAP2, AK4, USP11, SERPINI1, FOXC1, CACNA1A, RNF167, GLO1, TMEM38B, RAP2A, RNASET2, FLNA, FOXN3, ACTG2, SST, HSPA8, MMP3, ENO1, ASS1, LCN2, MMP12, HMOX1,
CD83, TBC1D1, LAMP3, GPX1, MAOB, CDK9, HAS2, LAPTM4B, WSB2, CCK, MAP1LC3B, ENPP2, S100A10, IL2RG, PTX3, HERPUD1, SAT1, NPR3, TENT5A, CAMK2N1, DSP, ETFB, NKG7, RPS5, KRT19,
UBE2G2, CTSO, ALDH5A1, EZR, AOC1, PER3, TP53, DIRAS3, DHRS2, MMP1, NR4A2, RAB27A, MSMO1, RRAGD, SLC7A11, FAM171A1, S100A2, PRDX1, GLUL, IFITM3, COCH, ANGPT1, STOM, FSCN1, DUSP5,
RCN1, PLPP3, ETNPPL, YWHAZ, TF, BSPRY, PON3, MXI1, NFATC3, KRT5, TMC5, HSD11B2, AKAP12, ENPP4, SLC3A2, STEAP1, FLNB, GPM6B, FPGS, PRMT1, FERMT1, MAPK1IP1L, JOSD1, IFITM1, CAPRIN1,
KRT17, HBB, APOBEC3G, GSTM3, DACH1, MYLK, TLK2, CEACAM6, NFAT5, DLK1, PRPF4, SET, CH25H, NR3C1, LAPTM5, TCIM, MORF4L2, ABCG2, EFHD1, CAV1, TRIB1, FAM107A, GFAP, ENC1, TUBB2A,
WNT5A, CAPG, ATF3, TSPYL5, IRF1, RHOBTB3, MT2A, MT1E, EFNB2, FBXO11, CDK14, SCD, TGFB1, FOSB, SELE, FGFR4, SH3GL2, VPREB1, DEFB1, MARCKS, PDLIM1, FTH1, HLX, MYH11, PPP1R3C,
TMEM47, CANX, CA2, DKK3, EFCAB14, SIRT3, HSPA13, TSC22D3, ANXA6, CAV2, FERMT2, ACTA2, CXCL5, CCL4, RAB14, ASCL1, HACD1, FZD5, WLS, PFN2, DDIT4, CLDN10, PRDX4, MIF, HLF,
APP, PDE4B, PAH, RHOB, GNAI1, LGALS3, CYP51A1, CDKN1A, ATP6V1G1, IFITM2, BMP2, PGK1, NEBL, ALOX5AP, DUSP2, EDNRA, ID3, CNN1, NR1D2, MEF2C
